# LY-2584702 (tosylate salt)_NCI-H596

Organism: Homo sapiens
Source: Harmonizome dataset Tahoe Therapeutics Tahoe 100M Perturbation Atlas
Set type: drug perturbation
Association: gene-drug perturbation associations by differential expression of gene following drug perturbation
Measurement: gene expression by RNA-seq

LY-2584702 (tosylate salt) perturbation in NCI-H596 cell line (Tahoe Therapeutics)

Increased expression (13):
- ASH1L (ASH1 like histone lysine methyltransferase)
- FNDC3B (fibronectin type III domain containing 3B)
- LMO7 (LIM domain 7)
- ERRFI1 (ERBB receptor feedback inhibitor 1)
- GAPDH (glyceraldehyde-3-phosphate dehydrogenase)
- SNX9 (sorting nexin 9)
- RPS16 (ribosomal protein S16)
- JMJD1C (jumonji domain containing 1C)
- VIM (vimentin)
- NKD1 (NKD inhibitor of Wnt signaling pathway 1)
- TPT1 (tumor protein, translationally-controlled 1)
- ROBO2 (roundabout guidance receptor 2)
- NAV2 (neuron navigator 2)

Decreased expression (13):
- NDRG1 (N-myc downstream regulated 1)
- S100A9 (S100 calcium binding protein A9)
- RPL31 (ribosomal protein L31)
- AKAP12 (A-kinase anchoring protein 12)
- SERPINE1 (serpin family E member 1)
- FTL (ferritin light chain)
- RPL37A (ribosomal protein L37a)
- LDHA (lactate dehydrogenase A)
- MT2A (metallothionein 2A)
- RPS27A (ribosomal protein S27a)
- PTMA (prothymosin alpha)
- TMSB10 (thymosin beta 10)
- MACF1 (microtubule actin crosslinking factor 1)
